Clonazepam-2500 mg/kg in CMC-Rat-Liver-1d
Rattus norvegicus, Enrichr library DrugMatrix

Set type: genes differentially expressed in rat or human cells and tissues after a compound
Resource: https://ntp.niehs.nih.gov/drugmatrix/

Up-regulated or higher (320):
A2m, Abat, Abcb6, Abcc2, Abhd6, Acaa1b, Acaca, Acly, Acox1, Acsm2, Acss2, Acy1, Adi1, Auh, Ahcy, Ak3, Akr1a1, Akr1d1, Akr7a3, Akt1, Alad, Alas1, Alb, Aox1, Apoa2,
Apoc1, Apoe, Apoo, Arpin, Asgr1, Atp1b1, Atp5f1d, Atp5mc1, Atp5mf, Atp5pb, Atp5po, Azgp1, Babam2, Bag3, Bkgd, Bnip3l, Bola1, Bola3, Bri3, C4bpb, Cacybp, Cavin3, Cbs, Ccdc47, Cept1,
Ces1e, CES5, Cidea, Cltc, Clu, Cmbl, Cmpk1, Comt, Comtd1, Copb2, Cops6, Coq3, Cox19, Cox5a, Cox7a2l, Cox7b, Cpn1, Cpt2, Creg1, Creld2, Csde1, Cxcl1, Cyb5a, Cyb5b, Cyp2a2,
Cyp2c22, Cyp2c6, Cyp3a18, Cyp3a23-3a1, Cyp51, Cyp7a1, Dazap1, Ddx27, Dgat2, Dlat, Dnajc3, Uox, Dnlz, Dstn, Ebpl, Eci3, Eef2, Eif3g, Eif3h, Emc3, Ephx1, Erp29, Esd, Etf1, Etfb,
Ethe1, Fabp1, Fam111a, Fasn, Fbp1, Fbxo7, Fgb, Fh, Fkbp11, Fth1, G6pc1, Gadd45a, Gamt, Gars1, Gckr, Gclc, Gclm, Gda, Gpat4, Grpel1, Gspt1, Gsr, Gsta2, Gstm1, Gsta3, Gstt3,
Gys2, Haao, Hadh, Havcr1, Herpud1, Hikeshi, Hmgcr, Hmgcs1, Hmgn1, Hmox1, Hp, Hprt1, Hrg, Hspa8, Hspb8, Hspe1, Icam1, Idi1, Insig2, Irak1, Isyna1, Khk, Klkb1, Lactb2, Lamp1,
Lamtor4, Manf, Me1, Mfsd2a, Mgst1, Micos10, Mif, Minpp1, Mogs, Mpnd, Mrpl17, Mrpl18, Mrpl28, Mrpl42, Mrps23, Mrps35, Msmo1, Mtss1, Ndufa5, Ndufb10, Ndufb7, Ndufv2, Nipsnap1, Nlgn2, Nme1,
Npc2, Nploc4, Nqo1, Nr1i2, Nsdhl, Nudt4, Nupr1, Orm1, Osbpl9, Osgin1, Pacc1, Park7, Pbld1, Pcbp1, Pcsk6, Pdcd2, Pdcd6, Pdia3, Pdia4, Pdlim1, Pfdn1, Pgam1, Pgk1, Pgrmc1, Phb2,
Phpt1, Pigr, Plbd2, Plin3, Pnpla2, Pold4, Polg2, Ppcs, Ppp1cb, Ppp4r3a, Prdx1, Prdx2, Prph, Psma1, Psma2, Psma4, Psma5, Psma6, Psmb3, Psmb7, Psmc1, Psmc2, Psmc4, Psmd12, Psmd13,
Psmd2, Psmd3, Psmd4, Psmd5, Psmd6, Psmd9, Psme4, Ptpn21, Rab5if, Rack1, Ran, Rbbp7, Rcl1, Reep6, Rexo2, RGD1561181, RGD1564906, RGD1565157, Rnf139, Rnf7, Rpl10a, Rpl12, Rpl29, Rpl32, Rpl39,
Rps11, Rps15, Rps19, Rps3a, Rps6, Rpsa, Samm50, Sar1b, Sccpdh, Sdf2l1, Sdf4, Sdhb, Selenbp1, Selenop, Serp1, Serpina10, Serpind1, Slc22a1, Slc25a3, Slc2a2, Slc2a5, Slc37a4, Slc38a3, Slc3a2, Slc4a2,
Smim14, Smyd5, Snrnp25, Snx3, Sod1, Sod2, Srsf5, Stard7, Stat3, Stbd1, Sult2a1, Sult2b1, Sumf2, Taldo1, Tbce, Tfrc, Timm13, Tm4sf4, Tmed9, Tmem126a, Tmem135, Tmem14c, Tmem150a, Tmem205, Tmem256,
Tmem97, Tpsb2, Tpt1, Tram1, Tsku, Ugdh, UGT1A6, Ugt2b15, Uqcrh, Urah, Usp14, Usp5, Vdac2, Vdac3, Vdr, Vps29, Vtn, Wbp1l, Wdr83os

Down-regulated or lower (280):
Aadac, Aadat, Abca8a, Abcb11, Abcc6, Abhd2, Acaa2, Acadl, Acadm, Acads, Acadvl, Acsl1, Acsl4, Adh1c, Adora3, Adra2b, Adtrp, Aif1, Akr1c14, Aldh3a2, Amacr, Amfr, Ang, Ankrd13c, Apcs,
Apoa1, Apoa5, Araf, Arf5, Arhgef19, Asgr2, Tat, Atp5mc2, Atp5mc3, Avpr1a, Baat, Banf1, Brk1, Bsg, Btf3, C1qa, C1qc, C2, C9, Ca3, Capn15, Carhsp1, Ccdc126, Ccl6, Cd74,
Cdc50a, Cdh1, Cdo1, Cebpa, Cela1, Ces1c, Cfi, Chchd3, Cideb, Cisd1, Clec4f, Clp1, Clpx, Cnot8, Cops9, Cp, Cpb2, Csrp1, Cstb, Ctsh, Cul3, Cxcl12, Cxcl9, Cyp1a2, Cyp2c11,
Cyp2e1, Cyp4f6, Dab2ip, Dapk1, Ddc, Depp1, Dio1, Dlc1, Dmgdh, Dohh, Dus1l, Dusp2, Echs1, Eef1b2, Egfr, Ei24, Eif5, Ephx2, F10, Fabp7, Fads2, Fbxw5, Fcgrt, Fcna, Fetub,
Fmo1, Fndc3a, Ftcd, Furin, G0s2, Gbe1, Gjb1, Gk, Gldc, Glod5, Glul, Gnmt, Grhpr, Gucy1b2, Guk1, Gusb, H1f0, Hacl1, Hao2, Hmga2, HSD3B, Hspa5, Ibsp, Inhbe, Isca2,
Itih3, Itm2c, Itpa, Ivns1abp, Kcna2, Pnp, Kynu, Lage3, Lamtor2, Lcat, Ldha, Ldhal1, Ldhd, Lipc, Lman1, LOC100910973, LOC120101643, Lrp1, Ltap1, Lypla2, Macrod1, Map2k5, Map4k3, Mat1a, Med1,
Mgat3, Mgat4b, Mgmt, Mmp2, Mpc1, Mrfap1, Mrpl9, Mrps5, Mrps7, Mst1, Mtarc2, Nap1l4, Ndufb11, Ndufb5, Ndufb8, Ndufs7, Nedd8, Nfe2l2, Nfib, Nipsnap3a, Nit2, Notch2, Nptxr, Nrep, Nt5e,
Oas1k, Otc, Pabir1, Pah, Papss2, Pck1, Pdia5, Pecr, Pemt, Perp, Pfdn5, Pfkfb1, Pgap2, Pitpnb, Pkdcc, Plg, Pmpca, Pnpt1, Pnrc1, Pc, Pon1, Popdc2, Ppp1r3c, Prdx4, Prodh2,
Pttg1ip, Pxmp2, Rab29, Rarres2, Rbp1, Retsat, RGD1309362, RGD1565889, Rida, Rnase4, Rnf128, Rnls, Rps17, Rps20, RT1-Da, Sc5d, Scn4a, Selenof, Serpina3c, Serpina3m, Serpina3n, Sert1, Slc10a1, Slc19a2, Slc22a7,
Slc25a30, Slc27a2, Slc34a2, Slc40a1, Slco2b1, Slpi, Smad5, Smim8, Snrpb, Snw1, Sparc, Spp2, Srd5a1, St3gal6, Stac3, Stmn1, Stmp1, Stt3b, Sub1, Sult1a1, SULT1C1, Sult1e1, Tacr1, Tbca, Tent2,
Tent4b, Tmed7, Tmem176a, Tmpo, Trap1, Trir, Tsc22d1, Tspan12, Ttc1, Tubb4b, Txn1, Txnip, Tyrobp, Ube2b, Upb1, Uqcrc2, Urod, Use1, Usp18, Usp38, Vegfa, Vkorc1, Vps51, Wfdc2, Yipf1,
Ypel3, Yrdc, Zfand6, Zfhx4, Zfp36l1
